Organism: Homo sapiens
Source: Harmonizome dataset Tahoe Therapeutics Tahoe 100M Perturbation Atlas
Set type: drug perturbation
Association: gene-drug perturbation associations by differential expression of gene following drug perturbation
Measurement: gene expression by RNA-seq

Increased expression (100):
COL5A2, SOX5, LRBA, TOX, GBE1, CDH18, ADGRG6, APBB2, SEMA3D, RAPGEF2, RAD51B, CADM2, DST, GRID2, CTNNA3, CCSER1, ANKS1B, KMT2C, ANKRD12, ERC1, CABIN1, SSBP2, GNPDA1, KDM6A, EFNA5,
HACE1, ZNF292, PRELID2, ZBTB20, ERO1A, KMT2E, PHLPP1, CTNNA2, AKAP9, MED13L, TBC1D5, AGTPBP1, ATRN, FHIP1A, ANKRD36, EGLN1, SERTAD2, EEF1A1, CALR, JMJD1C, TANC2, FHIT, ANK2, KDM4C, SCAPER,
TBC1D22A, BCAS3, CDK19, ASPH, JUN, RPL9, MON2, FNDC3B, ADAR, KAT6B, PDE8A, PIAS2, BNC2, SFPQ, GYS1, ALKBH5, ATG10, RNF150, RBFOX2, PPP1R12B, ADAM9, PHF21A, SMAD4, DSCAM, NR1D2,
HELZ, CEP250, SPTAN1, MLLT3, NRG1, UBR5, INSIG2, CAMTA1, ANXA2, SNCA, AP1G1, RTN4, GAB2, ASCC3, PHC3, COG6, B2M, HILPDA, UBE2H, FOSL2, IGF2, RPL21, ARRDC3, MLIP, PCBP2

Decreased expression (100):
- HSP90AA1 (heat shock protein 90 alpha family class A member 1)
- HSP90AB1 (heat shock protein 90 alpha family class B member 1)
- PABPC1 (poly(A) binding protein cytoplasmic 1)
- PRKDC (protein kinase, DNA-activated, catalytic subunit)
- NR5A2 (nuclear receptor subfamily 5 group A member 2)
- EIF4G3 (eukaryotic translation initiation factor 4 gamma 3)
- ACTG1 (actin gamma 1)
- GAPDH (glyceraldehyde-3-phosphate dehydrogenase)
- HNRNPA2B1 (heterogeneous nuclear ribonucleoprotein A2/B1)
- RPS6 (ribosomal protein S6)
- EGR1 (early growth response 1)
- HNRNPU (heterogeneous nuclear ribonucleoprotein U)
- SOX4 (SRY-box transcription factor 4)
- HSPD1 (heat shock protein family D (Hsp60) member 1)
- NEBL (nebulette)
- PTMA (prothymosin alpha)
- NF1 (neurofibromin 1)
- TAF1D (TATA-box binding protein associated factor, RNA polymerase I subunit D)
- HHIP (hedgehog interacting protein)
- SCD (stearoyl-CoA desaturase)
- RPS24 (ribosomal protein S24)
- MYL12A (myosin light chain 12A)
- EIF4A1 (eukaryotic translation initiation factor 4A1)
- LOC112694756 (uncharaterized LOC112694756)
- STAT1 (signal transducer and activator of transcription 1)
- SERBP1 (SERPINE1 mRNA binding protein 1)
- NPAS3 (neuronal PAS domain protein 3)
- LDHA (lactate dehydrogenase A)
- ATP11A (ATPase phospholipid transporting 11A)
- GNAS (GNAS complex locus)
- DEK (DEK proto-oncogene)
- NAP1L1 (nucleosome assembly protein 1 like 1)
- ITGB1 (integrin subunit beta 1)
- RPL28 (ribosomal protein L28)
- RPLP1 (ribosomal protein lateral stalk subunit P1)
- MAP3K14 (mitogen-activated protein kinase kinase kinase 14)
- RPL26 (ribosomal protein L26)
- VDAC1 (voltage dependent anion channel 1)
- RPL32 (ribosomal protein L32)
- RPL12 (ribosomal protein L12)
- MYL12B (myosin light chain 12B)
- ANKRD17 (ankyrin repeat domain 17)
- NCOR1 (nuclear receptor corepressor 1)
- MKI67 (marker of proliferation Ki-67)
- PTGES3 (prostaglandin E synthase 3)
- IPO7 (importin 7)
- ENAH (ENAH actin regulator)
- PTPRG (protein tyrosine phosphatase receptor type G)
- CELF2 (CUGBP Elav-like family member 2)
- RPL4 (ribosomal protein L4)
- DNAJC5 (DnaJ heat shock protein family (Hsp40) member C5)
- HNRNPD (heterogeneous nuclear ribonucleoprotein D)
- GNB1 (G protein subunit beta 1)
- SMCHD1 (structural maintenance of chromosomes flexible hinge domain containing 1)
- MATR3 (matrin 3)
- NUCKS1 (nuclear casein kinase and cyclin dependent kinase substrate 1)
- RPS4X (ribosomal protein S4 X-linked)
- KDM3A (lysine demethylase 3A)
- CSE1L (chromosome segregation 1 like)
- RPS21 (ribosomal protein S21)
- RSL1D1 (ribosomal L1 domain containing 1)
- IGF2BP3 (insulin like growth factor 2 mRNA binding protein 3)
- RPLP0 (ribosomal protein lateral stalk subunit P0)
- MDN1 (midasin AAA ATPase 1)
- ZNF217 (zinc finger protein 217)
- NASP (nuclear autoantigenic sperm protein)
- CRK (CRK proto-oncogene, adaptor protein)
- PRICKLE1 (prickle planar cell polarity protein 1)
- TUBB (tubulin beta class I)
- RBM28 (RNA binding motif protein 28)
- TPD52 (tumor protein D52)
- DDX5 (DEAD-box helicase 5)
- NFE2L2 (NFE2 like bZIP transcription factor 2)
- RPL11 (ribosomal protein L11)
- EIF5B (eukaryotic translation initiation factor 5B)
- EIF3A (eukaryotic translation initiation factor 3 subunit A)
- ABI2 (abl interactor 2)
- HMGB1 (high mobility group box 1)
- YWHAB (tyrosine 3-monooxygenase/tryptophan 5-monooxygenase activation protein beta)
- TMSB10 (thymosin beta 10)
- TMEM123 (transmembrane protein 123)
- BLTP2 (bridge-like lipid transfer protein family member 2)
- ARL6IP1 (ARL6 interacting reticulophagy regulator 1)
- IMMP2L (inner mitochondrial membrane peptidase subunit 2)
- NOP58 (NOP58 ribonucleoprotein)
- PFN1 (profilin 1)
- KTN1 (kinectin 1)
- TTC17 (tetratricopeptide repeat domain 17)
- WLS (Wnt ligand secretion mediator)
- GJA1 (gap junction protein alpha 1)
- MIB1 (MIB E3 ubiquitin protein ligase 1)
- RACK1 (receptor for activated C kinase 1)
- HMGA1 (high mobility group AT-hook 1)
- HSPA8 (heat shock protein family A (Hsp70) member 8)
- RPL34 (ribosomal protein L34)
- LRPPRC (leucine rich pentatricopeptide repeat containing)
- DNAJC1 (DnaJ heat shock protein family (Hsp40) member C1)
- CBX3 (chromobox 3)
- CMSS1 (cms1 ribosomal small subunit homolog)
- RAB7A (RAB7A, member RAS oncogene family)

Gene set: Trametinib (DMSO_C-33 A
Trametinib (DMSO perturbation in C-33 A cell line (Tahoe Therapeutics)
